Gene list: CA-23-BW20_1uM
Species: Homo sapiens
Database: Harmonizome dataset NIBR DRUG-seq U2OS MoA Box Gene Expression Profiles
Description: Dose=1uM, {1-[(5-Chloro-2,4-dimethoxy-phenylcarbamoyl)-methyl]-2,4-dioxo-1,4-dihydro-2H-quinazolin-3-yl}-acetic acid, S1PR2 antagonist targeting S1PR2 (Novartis, 24896589)
Link: https://pubchem.ncbi.nlm.nih.gov/compound/24896589
Set type: drug perturbation
Association: gene-drug perturbation associations by differential expression of gene following drug perturbation
Measurement: gene expression by RNA-seq

Increased expression (6):
- SNU13 (small nuclear ribonucleoprotein 13)
- TIMM8B (translocase of inner mitochondrial membrane 8 homolog B)
- MRPS21 (mitochondrial ribosomal protein S21)
- RHOG (ras homolog family member G)
- RPS28 (ribosomal protein S28)
- CD63 (CD63 molecule)

Decreased expression (1):
SPHK1
